Organism: Homo sapiens
Source: Enrichr library LINCS L1000 Chem Pert
Set type: genes differentially expressed after treatment with a drug or compound
Resource: https://clue.io/

Up-regulated or higher (17):
- ACVR1B (activin A receptor type 1B)
- ANGPT2 (angiopoietin 2)
- CAPRIN1 (cell cycle associated protein 1)
- CBX3 (chromobox 3)
- CCND1 (cyclin D1)
- CD84 (CD84 molecule)
- ELK1 (ETS transcription factor ELK1)
- FASTKD5 (FASTK mitochondrial RNA regulator 5)
- GALR2 (galanin receptor 2)
- HLTF (helicase like transcription factor)
- ING1 (inhibitor of growth family member 1)
- LAMA5 (laminin subunit alpha 5)
- PRLH (prolactin releasing hormone)
- PRPF18 (pre-mRNA processing factor 18)
- RARB (retinoic acid receptor beta)
- TG (thyroglobulin)
- UBQLN2 (ubiquilin 2)

Down-regulated or lower (16):
- IGFALS (insulin like growth factor binding protein acid labile subunit)
- AKT1 (AKT serine/threonine kinase 1)
- ATF1 (activating transcription factor 1)
- H2BC8 (H2B clustered histone 8)
- IFNGR1 (interferon gamma receptor 1)
- FMO2 (flavin containing dimethylaniline monoxygenase 2)
- ASIC2 (acid sensing ion channel subunit 2)
- C6orf62 (chromosome 6 open reading frame 62)
- CALY (calcyon neuron specific vesicular protein)
- COL16A1 (collagen type XVI alpha 1 chain)
- BTN2A2 (butyrophilin subfamily 2 member A2)
- NPAS2 (neuronal PAS domain protein 2)
- ATP5MJ (ATP synthase membrane subunit j)
- CDKN2D (cyclin dependent kinase inhibitor 2D)
- NOX1 (NADPH oxidase 1)
- COCH (cochlin)

Gene list: CPC002 PC3 24H-sb 202190-10.0
